# CPC006 HCC515 6H-ym-155-0.31

Organism: Homo sapiens
Source: Enrichr library LINCS L1000 Chem Pert
Set type: genes differentially expressed after treatment with a drug or compound
Resource: https://clue.io/

Up-regulated or higher (82):
ABCA5, ABCA6, ACSBG1, ACTG1, ADAMTS7, ADRA2A, AKR1B1, AMDHD2, APEH, APOE, AQP1, ARHGAP28, ARHGAP35, ARID5B, ARL6IP1, ATP11A, ATP2C1, ATP5F1D, ATXN10, ATXN2L, BCLAF1, CACNG4, CACNG5, CALU, CAT,
CCL17, CCL25, CCR9, CD244, CDC40, CENPS, CEP76, CEP83, CETN2, CHD7, CHD8, CHMP1B, CLDN7, CLN8, CNPY2, CNTN1, CPD, DDX10, DHRS2, DHRS7, EIF2S2, EIF4E2, EMC7, EN1, EPHA3,
EZH2, FAM149B1, FBXL12, FDFT1, GZMA, HEY1, HNF4G, HNRNPAB, HOMER2, HOXA10, HSD17B11, JPT2, KCTD5, KIF2C, KIF5C, KNL1, LOXL3, NALF1, PAX4, PLCE1, PTK2B, RAC2, RAD51C, RAP1GAP, REEP5,
SH3BP5, SLC27A3, SYK, TMCO1, UBQLN2, UTP14A, UTP25

Down-regulated or lower (42):
ZNF274, DNAJC4, ALOX5AP, ZNHIT3, ZNF79, ZNF132, NTRK2, ZNF839, CRB1, PPID, EGFR, RETREG2, ZPBP, ZNHIT6, ZNHIT2, BTN3A1, CAPN9, ZSCAN12, ZNF787, ZSCAN16, WASF3, CCL22, ZZEF1, DICER1, RECK,
KRT5, FUBP1, GPD2, HESX1, ATP2B3, TIMM10B, TRIB3, ARMC8, IL13RA1, DNAH6, BHMT2, ZRSR2, ADGRA2, TOMM34, AOX1, ZNF783, ZYX
